Organism: Homo sapiens
Source: Harmonizome dataset Tahoe Therapeutics Tahoe 100M Perturbation Atlas
Set type: drug perturbation
Association: gene-drug perturbation associations by differential expression of gene following drug perturbation
Measurement: gene expression by RNA-seq

Increased expression (100):
- FNDC3B (fibronectin type III domain containing 3B)
- HIF1A (hypoxia inducible factor 1 subunit alpha)
- GPRC5A (G protein-coupled receptor class C group 5 member A)
- KYNU (kynureninase)
- NAMPT (nicotinamide phosphoribosyltransferase)
- TFPI (tissue factor pathway inhibitor)
- SOD2 (superoxide dismutase 2)
- ZEB2 (zinc finger E-box binding homeobox 2)
- STAT1 (signal transducer and activator of transcription 1)
- IMMP2L (inner mitochondrial membrane peptidase subunit 2)
- DCBLD2 (discoidin, CUB and LCCL domain containing 2)
- SIPA1L1 (signal induced proliferation associated 1 like 1)
- PARP14 (poly(ADP-ribose) polymerase family member 14)
- NPC1 (NPC intracellular cholesterol transporter 1)
- PNPT1 (polyribonucleotide nucleotidyltransferase 1)
- EDIL3 (EGF like and discoidin domains 3)
- SAMD4A (sterile alpha motif domain containing 4A)
- STK38L (serine/threonine kinase 38 like)
- PELI1 (pellino E3 ubiquitin protein ligase 1)
- OSMR (oncostatin M receptor)
- MX1 (MX dynamin like GTPase 1)
- AHR (aryl hydrocarbon receptor)
- RAB27B (RAB27B, member RAS oncogene family)
- IFIT2 (interferon induced protein with tetratricopeptide repeats 2)
- EIF2AK2 (eukaryotic translation initiation factor 2 alpha kinase 2)
- HDAC9 (histone deacetylase 9)
- CD44 (CD44 molecule (IN blood group))
- VMP1 (vacuole membrane protein 1)
- ARHGEF12 (Rho guanine nucleotide exchange factor 12)
- EEF1A1 (eukaryotic translation elongation factor 1 alpha 1)
- B4GALT5 (beta-1,4-galactosyltransferase 5)
- PRKCSH (PRKCSH beta subunit of glucosidase II)
- TBC1D5 (TBC1 domain family member 5)
- FRMD4A (FERM domain containing 4A)
- KSR1 (kinase suppressor of ras 1)
- RB1CC1 (RB1 inducible coiled-coil 1)
- DAB2 (DAB adaptor protein 2)
- EEF2 (eukaryotic translation elongation factor 2)
- ELL2 (elongation factor for RNA polymerase II 2)
- PCBP2 (poly(rC) binding protein 2)
- GALNT2 (polypeptide N-acetylgalactosaminyltransferase 2)
- ZBTB20 (zinc finger and BTB domain containing 20)
- GPAT3 (glycerol-3-phosphate acyltransferase 3)
- TGM2 (transglutaminase 2)
- ARID5B (AT-rich interaction domain 5B)
- PPFIBP1 (PPFIB scaffold protein 1)
- PLSCR1 (phospholipid scramblase 1)
- TBK1 (TANK binding kinase 1)
- CCSER1 (coiled-coil serine rich protein 1)
- DDX60L (DExD/H-box 60 like)
- KLF7 (KLF transcription factor 7)
- PHLDA1 (pleckstrin homology like domain family A member 1)
- MYC (MYC proto-oncogene, bHLH transcription factor)
- ARHGAP42 (Rho GTPase activating protein 42)
- METTL15 (methyltransferase 15, mitochondrial 12S rRNA N4-cytidine)
- ITGB1 (integrin subunit beta 1)
- NAV2 (neuron navigator 2)
- HUWE1 (HECT, UBA and WWE domain containing E3 ubiquitin protein ligase 1)
- IFIT3 (interferon induced protein with tetratricopeptide repeats 3)
- ADD3 (adducin 3)
- WDPCP (WD repeat containing planar cell polarity effector)
- OPTN (optineurin)
- PLEKHA5 (pleckstrin homology domain containing A5)
- PALM2AKAP2 (PALM2 and AKAP2 fusion)
- NR3C1 (nuclear receptor subfamily 3 group C member 1)
- SMAD3 (SMAD family member 3)
- IL1R1 (interleukin 1 receptor type 1)
- BABAM2 (BRISC and BRCA1 A complex member 2)
- LRRC49 (leucine rich repeat containing 49)
- TENT5A (terminal nucleotidyltransferase 5A)
- HIVEP2 (HIVEP zinc finger 2)
- KIAA1217 (KIAA1217)
- SPRED1 (sprouty related EVH1 domain containing 1)
- CDCP1 (CUB domain containing protein 1)
- PTPRR (protein tyrosine phosphatase receptor type R)
- MBNL2 (muscleblind like splicing regulator 2)
- IL6ST (interleukin 6 cytokine family signal transducer)
- RNF24 (ring finger protein 24)
- FHIT (fragile histidine triad diadenosine triphosphatase)
- SAMD9 (sterile alpha motif domain containing 9)
- WWOX (WW domain containing oxidoreductase)
- PRELID2 (PRELI domain containing 2)
- GBP2 (guanylate binding protein 2)
- RPL3 (ribosomal protein L3)
- RUNX2 (RUNX family transcription factor 2)
- LNPEP (leucyl and cystinyl aminopeptidase)
- AGFG1 (ArfGAP with FG repeats 1)
- IFIH1 (interferon induced with helicase C domain 1)
- TGFBR2 (transforming growth factor beta receptor 2)
- EXT1 (exostosin glycosyltransferase 1)
- PAPPA (pappalysin 1)
- RARB (retinoic acid receptor beta)
- RAD51B (RAD51 paralog B)
- SMYD3 (SET and MYND domain containing 3)
- FAM3C (FAM3 metabolism regulating signaling molecule C)
- LHFPL2 (LHFPL tetraspan subfamily member 2)
- LGALS12 (galectin 12)
- MSN (moesin)
- DHRS3 (dehydrogenase/reductase 3)
- SPIDR (scaffold protein involved in DNA repair)

Decreased expression (100):
VIM TMSB10 ITPR1 CDH13 HSPA5 GAPDH HMGA2 HSP90B1 SDK1 FTL AGAP1 MTSS1 GRB10 PTMA FN1 PDE4D STC1 RPLP1 CAMK1D APBB2 TFPI2 RAB1A CD55 NRG1 IER3
RABGEF1 PITPNC1 SLC5A3 S100A6 RPS19 MACF1 LRRFIP1 EIF1 GOLGA4 KDM3A RICTOR FBN1 COL7A1 TIMP1 ANKRD28 IGFBP3 RPL35A RPL34 BASP1 KCNMA1 SEC31A GNAS RPL32 NAP1L1 TTC3
AADAC MARCKS LOC102724023 MEF2A S100A10 PSD3 RPS8 CYP1B1 MT2A TPT1 RIOK3 PDGFA GFPT1 CXCL8 RBM39 RPS29 MAML3 RPL23 HDLBP ABL2 RPS21 MSRB3 FAM20C ADAMTS6 DDIT3
CALU USP34 EGR1 CDK14 ANTXR2 SERPINE2 TMSB4X PLOD2 TGFB1 NPAS2 RAB7A FAM107B RPS24 TMTC1 GNB1 ANKRD11 RPLP2 GFPT2 UBR5 TMEM263 DPYD RPLP0 JARID2 ERN1 CACNA2D3

Gene set: Paclitaxel_NCI-H1792
Paclitaxel perturbation in NCI-H1792 cell line (Tahoe Therapeutics)
